CRCGN008_HEPG2_24H:P16
Homo sapiens, Harmonizome dataset Carcinogenome Chemical Perturbation Carcinogenicity Signatures

3,3'-dimethylbenzidine.2hcl 5.05 um perturbation at 24 h in HEPG2 (Carcinogenome)

Set type: small molecule perturbation
Association: gene-small molecule perturbation associations by differential expression of gene following small molecule perturbation
Measurement: gene expression by L1000 assay

Increased expression (31):
CHMP6, PPARG, GSTZ1, CBR3, CDPF1, SNAP25, VAV3, BTK, CYCS, PRR15L, TIPARP, GATA2, GPATCH8, CHEK2, ADAT1, TIAM1, KCNK1, SSBP2, NUP133, HEBP1, DCUN1D4, ZFP36, YTHDF1, FOS, ZNF589,
RPS6KA1, NOSIP, ABHD4, NUCB2, STIMATE, ALG8

Decreased expression (38):
- LDHD (lactate dehydrogenase D)
- CDC20 (cell division cycle 20)
- ST6GALNAC2 (ST6 N-acetylgalactosaminide alpha-2,6-sialyltransferase 2)
- GNAS (GNAS complex locus)
- HLA-DMA (major histocompatibility complex, class II, DM alpha)
- SLC7A5 (solute carrier family 7 member 5)
- ZNF274 (zinc finger protein 274)
- DCK (deoxycytidine kinase)
- CD58 (CD58 molecule)
- BUB1B (BUB1 mitotic checkpoint serine/threonine kinase B)
- CLIC4 (CLIC family member 4)
- PDZD2 (PDZ domain containing 2)
- PKIG (cAMP-dependent protein kinase inhibitor gamma)
- NRIP1 (nuclear receptor interacting protein 1)
- MTA1 (metastasis associated 1)
- SESN1 (sestrin 1)
- AKAP8 (A-kinase anchoring protein 8)
- DRD1 (dopamine receptor D1)
- HSPA8 (heat shock protein family A (Hsp70) member 8)
- NPHP1 (nephrocystin 1)
- TCEAL4 (transcription elongation factor A like 4)
- PCDHA9 (protocadherin alpha 9)
- NVL (nuclear VCP like)
- HAO2 (hydroxyacid oxidase 2)
- ETS1 (ETS proto-oncogene 1, transcription factor)
- FASLG (Fas ligand)
- PCDH8 (protocadherin 8)
- PSMB10 (proteasome 20S subunit beta 10)
- STYK1 (STY kinase 1)
- ZW10 (zw10 kinetochore protein)
- SORCS3 (sortilin related VPS10 domain containing receptor 3)
- GDF10 (growth differentiation factor 10)
- PRMT8 (protein arginine methyltransferase 8)
- GPR88 (G protein-coupled receptor 88)
- ADAM23 (ADAM metallopeptidase domain 23)
- BRME1 (break repair meiotic recombinase recruitment factor 1)
- IFNW1 (interferon omega 1)
- TSPYL4 (TSPY like 4)
